Organism: Rattus norvegicus
Source: Enrichr library DrugMatrix
Set type: genes differentially expressed in rat or human cells and tissues after a compound
Resource: https://ntp.niehs.nih.gov/drugmatrix/

Up-regulated or higher (307):
Atp5po, Akap4, Dpys, Sult1a1, Fabp7, Ca5a, Mbd3, Ncln, Ndufb8, Mapk14, Rpl39, Gk, Ppa1, Slurp1, Hspa8, Slc22a18, Osbpl9, Nme2, Vps33b, Myd88, Cyp1a2, Rpl29, Apoa1, Eef1g, Psmd6,
Sars1, Ndufa3, Tnfrsf9, Rpsa, Puf60, Glod5, Ncl-ps1, Tram1, Cyp2c6, Pgam1, Prap1, Manf, Inpp5b, Arhgef19, Klkb1, Scp2, Kmt2b, Agt, Cited4, Zp3, Pck1, Smad5, Ccl22, Otc, Fbp1,
Mbl1, Havcr1, Vps51, Clpx, Vkorc1, Mtch2, Plbd2, Gc, Glyatl2, Pcyt2, Fmo1, Csad, Asic3, Trappc6a, Chrna1, Polr2i, Eif2s2, Abcb11, Acads, Mgat1, Zfp354a, Gatad2b, Rnf139, Sptbn2, Shmt2,
Acox1, Tln2, Hsbp1, Optn, Sdf2l1, Pip5k1c, Icam1, Atp5pb, Arl8b, Fmo5, Trnt1, Ppp2r1b, Serpina3n, Tsku, Herpud1, Rbis, Hsd3b7, Katnbl1, Srrm2, Exosc2, Slc27a2, Reep6, Anapc5, Tacr1, Nipsnap1,
C1qbp, Pbld1, Rps10, As3mt, Dnajc12, Uqcrh, Slc2a2, Atp5f1d, Sorbs2, Mpst, Klf15, Serpini2, Isyna1, Bsg, Araf, Sigmar1, Acox2, Dnajc3, Eci3, Tmbim6, Apoa2, Pilrb2l2, Serpina3m, P4hb, Nudt4,
Cdh1, Cmpk1, Pabir1, Arhgap8, Ndufs2, Kdelr1, P2rx2, Abi1, Tpsb2, Adam10, Apoc1, Ang, Copb2, Hrg, Setd1a, Ppm1a, Rack1, Lage3, Cdo1, Rps20, Kynu, Ndufb7, Slc25a3, Atp1a3, LOC679725,
Slc28a1, Sccpdh, C9h2orf69, Spon2, Adh1c, Vamp4, Gamt, Sult1e1, Pgap6, Sephs1, Rps3a, Ghdc, Atp5mc1, Adora1, Perp, Cd3d, Vmp1, Marchf9, Insig2, Bmp1, LOC302085, Gorasp1, Cyp1a1, Pemt, Cyp7a1,
Kcna2, Fem1b, RGD1565889, Trap1, Cp, Pcca, F10, Gfm1, Immt, Dusp7, Slc6a13, Nit2, Il6r, Pdk2, Capn9, Eif4e2, Ndufb11, Cisd1, Ccr5, Eef2, B3gnt7, Tnf, Atp5mf, Pcp4l1, Tpt1,
Ap2b1, Irf9, Alb, Cyb5a, Tnfrsf11b, Tuba1b, Avpr1a, Fth1, Rps19, Gdi2, Ivns1abp, Marf1, Mrps35, Prodh2, Anapc2, Rpl18, Ccdc174, Leng9, RGD1561181, Akr1d1, Ca3, Tmed9, Banf1, Nr0b2, LOC685548,
Pkdcc, Rita1, Hhex, Stap2, Grm7, Cox14, Nr1h3, Echs1, Cyp17a1, Ubqln1, Stard10, Sult1b1, Zranb3, Slc7a12, Zfyve21, Sh2b1, Psma6, Orm1, Dio1, Ptpn7, Cdc45, Hadh, Fetub, ARD1, Nrbp2,
S100b, Stt3b, Rpl6, Ppm1f, Rai14, Pfkfb1, Akr1a1, Chpt1, Cth, Rnd2, Ndufs7, Farsb, Kit, Plg, C5l1, Emc3, Hoga1, Arrdc2, Cela1, Prodh1, Naxd, Gjb1, Uqcrc2, Plau, Lrp11,
Flna, Rrp7a, Lamtor2, Gck, Ccng1, Nradd, Itih3, Nr1i2, Ceacam9, Mrps5, Rdh7, Creb1, LOC690257, Hmg20b, Ibsp, Arf5, Apoe, LOC120101643, Selenbp1, Smim14, Bzw1, Adra1b, Gchfr, Itpa, Slc37a4,
Haao, Cxcl16, Fah, Cd14, Upb1, Nptxr, Hibadh

Down-regulated or lower (293):
Mgat4b Spp2 Atp5mc3 Itih4 Rpl12 Pmpca Srsf5 Acta2 Tmem135 Secisbp2l Anpep Cxcl12 Mrfap1 Azgp1 Fads2 Acaa2 Dnajc15 Timm13 Ddx50 Bkgd Nsdhl Ppp1r3c Mrpl28 Cyp4f6 C13h1orf115
RT1-DMb Ctsf Vtn Cyp51 Sdhb Pah Ssx2ip Tgm2 Serping1 Tmem14c Amacr Abcc6 C2 Actl6a Kctd6 Hsd17b6 Plpp3 Sptbn1 Tmem256 Tgoln2 Swi5 Hspa5 Eif5 Slc25a30 Hsd17b2
Zfp36l1 Furin Mfsd2a Cavin3 Cyp2c22 Cox7b Pigl Hp Acaa1b Map2k5 Cyp3a18 Tmem150a Ugp2 Hprt1 Ftcd Wbp2 Mmp2 Enpep S100a16 Rpl10 C9 Tfam Alas2 Oaf Spcs3
Plk2 Hspe1 Adipor2 Pmvk Cdv3l1 Fads1 Cops9 Egfr Mpdu1 Fbxw5 Rps11 Lamtor1 Sc5d Apoa5 Cdc50a Pdcd2 Cyp3a23-3a1 Pts Tbca Tubb4b LOC100125365 Sert1 Mvd Abcc2 Hao2
Cyp2c11 Commd6 Gstt3 Pitpnb Srd5a1 Rps17 Ybx3 Gsta2 Tmem11 Psme1 Cxxc5 Echdc2 Mtarc2 Ctsh Ccs Mif Cd74 Vdac2 Mrpl15 Idi1 Rab11a Adtrp Rmdn3 Dusp2 LOC120102456
Aldh3a2 Cmbl Clk4 Sparc Prps1 Abcb6 Ube2b Use1 Lamp1 Papss2 S100a9 Slco2b1 Nlgn2 H1f0 Selenop Ccl6 Rps8 Txn1 Erlin1 Hnrnpm Sypl1 Adora3 Pyroxd2 Pnrc1 Znrf1
Napa Cyp2e1 Marchf6 Grhpr Insyn1 Snrnp25 Tyrobp Abhd2 Snw1 C4bpb Pttg1ip Ntmt1 Creg1 G0s2 Sumo3 Rbm8a Hdip1 Lcat Zfand6 Serpind1 Sub1 Gch1 Ldhal1 Hmga2 Mgmt
G6pc1 Bckdhb Alcam Pecr Jun Gbe1 Mgst1 Psma5 Anapc11 Selenof Hmgn1 Tm9sf2 Comt Rarres2 Psmb10 Cpt1a Psmb3 Gclc Ebp Nr1h4 Ldha Inhbe Acadm Lipc Iars1
Tmpo LOC682398 Tmem176a C3 Timm10 Pklr Son Akr7a3 C17h6orf62-ps1 Isca2 Rnase4 C4bpa Ece1 Lman1 Sult2a1 Gucy1b2 Nfe2l2 Ltbp4 Acsl1 Cops4 Ephx2 Gda Dnase1l3 Clcc1 Serpina3c
Osgin1 Stmn1 Psmb4 Mrps33 Gstm1 Gsta3 Rpl23 Tcp1 Slc22a7 Glul Zfp598 Prdx1 Npc2 Zc3h15-ps3 Nrep Ces1e C1h11orf58 Tmed7 Serpina10 Id2 Serf2 Slc25a25 Wfdc2 Uso1 Psmd2 Gjd2
Tst Phb2 Tmem205 Psma2 Msmo1 Clu Atp5f1a Btf3l4 Ppif Usp3 Psma4 Lactb2 Cpb2 Apcs Acy1 Cd302 Psmb7 Pdia5 Hacd2 Ubl3 Ugt2b15 Ltap1 RGD1565157 Prph Babam2
Atp5f1c Rida Ephx1 Acss2 Pcbp1 RT1-Da Dram2 Stac3 Ddc Sar1b Depp1 Tsen34 Pon1 Fbxo9 Ammecr1l Cltc Tagln2

Gene set: Thioguanine-12 mg/kg in Corn Oil-Rat-Liver-1d
